Organism: Homo sapiens
Source: Harmonizome dataset NIBR DRUG-seq U2OS MoA Box Gene Expression Profiles
Set type: drug perturbation
Association: gene-drug perturbation associations by differential expression of gene following drug perturbation
Measurement: gene expression by RNA-seq

Decreased expression (1):
SCARB2

Gene set: BF-02-AC95_0.1uM
Dose=0.1uM, 3,3'-((Propane-2,2-diylbis(2,6-dibromo-4,1-phenylene))bis(oxy))bis(1-morpholinopropan-2-ol), beta-Amyloid (Abeta) Aggregation Inhibitors targeting APP (Novartis, 3090938)
Link: https://pubchem.ncbi.nlm.nih.gov/compound/3090938
